CPC003 HA1E 6H-sulpiride-10.0
Homo sapiens, Enrichr library LINCS L1000 Chem Pert

Set type: genes differentially expressed after treatment with a drug or compound
Resource: https://clue.io/

Up-regulated or higher (168):
PLXNB2, JAK3, IFT122, PTPRO, NCR1, DPF2, PIP4K2A, INHBE, KLHDC8A, SPINK2, ATP6V0E1, TM6SF1, RPAP1, L1CAM, IL16, ARHGAP19, PREPL, NAP1L1, PNOC, EPAS1, AAK1, IFT81, PRNP, HTR3A, HTR5A,
RFX1, ATN1, CEP76, IREB2, CDH3, IGHM, MT1G, MAPRE3, TJAP1, CCL2, KCNJ5, ITGA2B, NRP1, WSB1, HNRNPH3, CNMD, LILRB3, TMEM230, MTMR7, NPTN, HUS1, ACTL7A, AOX1, PPIA, ESR1,
MAB21L1, MIF, SRC, EXT1, IMPG1, FBLN2, ARID4B, PPIC, NR4A1, KCNN4, ITGA8, NPAS2, PRAMEF11, COPS7B, INO80B, BMP3, RPUSD2, NR4A2, CCND2, CCND1, LDLRAP1, TBC1D1, CPD, KERA, MGRN1,
POLR2I, PPP2R5B, ITCH, FERMT2, PPP1CA, PSG3, KCNA3, ITPK1, KRT4, IL12A, ZNF83, ATF1, EFCAB11, MRPL15, AKR1A1, PPFIBP2, CACNA1I, DTNA, AKIRIN2-AS1, APMAP, CDC14B, MLEC, KCNJ16, UBR7, LOC145678,
CLCNKB, MEAK7, LMO4, LOC100170939, KCNS3, TAF6, PPP2R5D, ZNF362, MEIS3P1, PGM5, SYNRG, AP1S1, NCR3, CYP1A2, MSX1, KCNMA1, TXNRD1, ASMTL, FGF14, MAP2K2, TCEAL4, HUNK, TCF12, WFDC8, PRDM2,
PRPF18, KCNJ12, NBR1, BAG3, OR1D2, IGF1R, COX7C, INTS9, NR4A3, BRD3OS, COX7A2, HEMK1, LAMA2, ENPP1, HAVCR1, SOS2, SFI1, NPRL3, PRDM4, ADSL, MPZL1, BAHCC1, KDELR2, ARHGEF4, NPDC1,
PARM1, OGT, NRF1, ZNF821, TDRD3, SERPINA6, ITPR1, PSMD10, COPS8, HLA-DRA, TRPM3, PIP, HYAL4, SPICE1, OSBPL7, CALHM2, IGKC, PTMA

Down-regulated or lower (66):
ATP4A AP1M2 ARID5B DAG1 ICMT DPT HMGCS1 CREBBP DNAJC2 ASGR2 HADHB WDR26 SLC25A14 LINC00588 CSH1 CTR9 EHMT1 DOCK2 CPS1 ASAP3 CD7 EPOR ACTL7B CPS1-IT1 CELSR3
ARHGAP15 HCG4B BABAM2 BAD CIB2 RAB27A AP3D1 IKBKE AMZ2 SDHB ACO2 APOC4 SLC37A4 CACNB1 CENPM ADCY2 BTC GORASP2 KDELR2 BRCA2 FAM163A BRD4 ELOC CCL5 EPB41L2
SLC35F6 CALM1 BUB1 NUP133 COPS7A SUGCT PLEKHJ1 CHD9 CDH2 ATF7IP DEPDC5 COL8A1 ABCF3 CARHSP1 DNAJC4 PTK2B
